LJP009 HT29 24H-PF 573228-10
Homo sapiens, Enrichr library LINCS L1000 Chem Pert

Set type: genes differentially expressed after treatment with a drug or compound
Resource: https://clue.io/

Up-regulated or higher (72):
VAT1, RETREG1, IFI6, SERF2, HLA-F, BEX1, TPST2, GRN, SRC, GPR137B, IFI27, HEXB, WIPI1, EIF5A, QPCT, BAG6, CTSA, WBP1L, IQGAP1, TUBA1A, ITFG1, LAMP2, HLA-A, ELF1, ISG15,
YPEL5, DDAH2, CAST, HLA-G, CCDC92, SAT1, BTG1, LCN2, NEU1, WDTC1, HLA-E, MXI1, SQSTM1, CAPG, HLA-C, CDKN1A, HLA-B, SCAND1, ERBB2, PID1, MX1, CD9, PHF20, RNF11, TMC5,
MVP, CYP4B1, IRF9, LGALS1, MAFF, VIM, ANXA4, PDZK1IP1, AKAP12, TOX3, MGST3, CTBP2, GPNMB, SYBU, IDS, BASP1, SDC4, MT1M, PPIC, FUCA1, MAST2, TNFSF10

Down-regulated or lower (71):
ADH1B ADIPOQ AQP3 AREG AUTS2 BCAT1 C1R C1S C7 CALB1 CCL19 CCNA2 CDC20 CDKN3 CILP COL15A1 COL6A3 COMP CXCL12 CXCL9 DUSP4 EFEMP1 EREG FABP5 FGFBP1
FKBP11 FOSL1 G0S2 GCH1 GZMK HSPA8 IFRD2 IGF1 IGL ITM2A JCHAIN KLK11 KRT14 LCK LTF MFAP4 MRPL3 MYCBP NKX3-1 ODC1 P2RX5 PAICS PEG10 PFKFB3 PHLDA1
PITX1 PLA2G2A PLIN1 POLE2 POSTN PPAT PPP1R14B PRKAR2B RHOBTB3 RRS1 SERPINB5 SERPINE2 SLC7A5 SLIRP SRM SRP72 TAGLN TNC TPM4 TRBC1 UCHL3
